# PTK2B knockdown 96h HEPG2

Organism: Homo sapiens
Source: Enrichr library L1000 Kinase and GPCR Perturbations
Set type: genes differentially expressed after knockdown, knockout, mutation or overexpression of the named gene
Resource: https://clue.io/

Up-regulated or higher (300):
GRM1, MCM3AP, ZMAT4, LINC01711, LSM14B, ERCC1, WT1-AS, ELAC2, GALNT3, ZNF287, ST3GAL5, TACR1, ITGB1BP1, SMG7, POLQ, ZBTB22, MAPK8IP3, DGKA, TBC1D9B, PSKH1, CEP41, TMEM40, GRIK1, LOC100131825, PRDM9,
MRPL2, RBM17, CAMK2G, DKFZP434C153, HSPB3, MKNK1, MAGEA4, ACSL6, PLEKHO2, MTMR8, FLJ11292, SYNC, TBX1, USP16, HOXA3, MTNR1B, ZC3H3, DOCK3, BRD7P3, OR6A2, ECI1, GPC5, ITGAM, LINC01963, HSD3B2,
ATG12, CHAC1, UTF1, GTPBP2, VPS11, BMP3, CRTC3, GNB1L, NOVA2, STATH, GP2, MAPK8, GUCY1A1, LDHB, PLA2G4A, B3GALT2, ZNF235, ETFDH, LOC100129361, MT3, ZNF257, LDLR, TDRD12, DMXL2, BBS9,
TAF7, EPHA5, TGM4, SIK2, HCRTR2, PDE12, KIF25, DNM3, NOTCH4, NOS1, SCN2A, SYN3, MAP9, CCKBR, TMEM238L, DNAJB5, ANKRD34C, ACOT11, AAMDC, HCG4B, STX7, ADAMTS6, CNOT4, POU4F3, NRXN1,
PILRA, KCNJ2, HR44, SPTB, IFNA7, FAIM, ARHGAP35, DIAPH2-AS1, KIAA1654, RAD51B, TPST2, ENTPD1, PRKACA, EPB41L4A-DT, SCN10A, PAPPA2, RYR3, NF2, DMTF1, AKT2, KDM8, ATG5, CCZ1B, SCN8A, RNASE1,
GNAT2, NCDN, FABP6, PSD3, RFPL3, CTNNBIP1, EIF4G3, GNG10, EPM2A, AFAP1, PADI4, MED22, GSN-AS1, MAP3K20, H2AZ2, TMEM8B, TCEAL2, CACNB2, CLCN6, MCF2, GPR75, NPAP1, MOAP1, CYP11A1, MARCHF2,
ORC1, MED31, NHLH2, CPA2, IFNA1, USP21, RBMY2FP, CTAG2, HIGD1B, DNAJB6, LRRC2, GABRA1, PTTG3P, MAGIX, ERI2, TET3, PAX9, GUCY1A2, OR7C1, MC5R, ZNF460, NOCT, OR11A1, SYNJ2, NMBR,
NPIPB3, LIPA, KIT, SIRT5, CCNH, RRH, PPP1R12B, CEP57, ARHGAP26, PDE4DIP, GJB5, NPVF, SOX18, CCDC88C, TPD52L1, IBA57, IMP4, RORB, ANP32CP, FGF22, P2RX2, RGS3, CPQ, RASAL2, WBP4,
PRDM16, C2CD3, GTF3C4, INHA, CCZ1, RBMS2, RPH3A, CERS4, HS3ST1, ASCL3, ULK1, NKX3-2, PHKG2, N4BP3, PDE6B, CDH13, KIF16B, OPLAH, DOP1B, GFOD3P, KLF8, NOL3, SH3GLB1, EPB41L4A, ZNF682,
FCAR, TIAM2, GABRB2, ZMYM1, PSG11, HYDIN, LOC100287483, ATP6V1G2, DSG3, NAXD, CD33, RNF185, RPL23AP7, TAS2R16, MYO7A, LOC100505870, SLC35E1, CA11, TM6SF1, HLA-DRA, THOC6, ZNF506, EPB41L5, AMZ2, ATPAF2,
CENPE, PPP1CB, PLXNA2, SURF2, LMOD1, ITGAX, ALOX5, CAPN6, E4F1, TTK, SLC66A3, DNAH3, PGM5, PBXIP1, TONSL, CYSLTR2, EFCAB14, CYP2U1, CD2BP2, HSPA12A, PRO2964, ZNF79, SMG6, SOX2, BDNF,
CPLANE1, NRIP2, MAU2, SMC3, SYT12, PRLR, ADORA3, ONECUT1, HTR4, DNAJC28, ZNF221, TAPT1, CHRND, PCDH1, KIR3DL1, IL9R, MAGI2, OR3A1, COG7, FAM149B1, CDS2, ZFAND1, PRKAB2, PRKAR1B, GPR45

Down-regulated or lower (300):
AACS, AAMP, ABCA12, ABI1, ACAD10, ACE, ACE2, ACSM1, ACTR6, ADNP2, AGL, AIFM1, AKAP11, ALDH3B1, ALDH7A1, ANAPC5, ANKLE2, ANKRD7, ANKZF1, APH1B, ARFIP1, ARHGEF10, ASTE1, ATF6B, ATG4B,
ATP6V0E2, ATXN7L1, AURKAIP1, B3GAT3, BAZ1A, BCOR, BPESC1, BZW1, CACNA1B, CAD, CALML4, CASK, CCDC51, CCT4, CCT5, CDC25A, CEMIP2, CENPA, CFAP45, CHCHD2, CHMP7, CHORDC1, CHPF, CLP1, CNOT8,
COASY, COIL, COX17, CSK, CSNK1A1, CTSC, CYP2B6, CYP2F1, CYP4F12, CYP4F2, DBP, DDB2, DDX42, DELEC1, DHRS11, DNAH9, DPH2, DPYSL2, DUS1L, E2F2, ECE1, EEF1A1, EFHD2, EGR1, ELL,
EML3, ENTPD2, EPHA2, ERP29, EVA1B, FAAP100, FADD, FAM174C, FBXO24, FBXO41, FGF17, FMO1, FOXJ3, FOXN2, FTO, FZR1, GABARAPL2, GAMT, GDF15, GDI2, GIPC1, GIPC2, GOLGA2P5, GPR35, GPT,
GPX1, GPX4, GRAMD4, GSS, GSTM1, GSTM2, HACD1, HADHA, HIPK3, HSPA8, HSPB1, IGLV1-40, IKBKG, ING1, IP6K2, ITSN2, JADE2, KAT5, KAT7, KCNK15, KIF5B, KLF12, KRI1, KRT23, KRT8P12,
LEPROTL1, LMO1, LMTK2, LOC145678, LONRF3, LRRC14, MAB21L4, MAP2K6, MAP3K2, MAP4K4, MAPK1IP1L, MBIP, MEAF6, MEGF9, METRN, MEX3C, MEX3D, MLXIP, MNMIP1, MPC2, MPZL1, MRM1, MTERF4, MTIF2, MTMR2,
MVP, MYD88, N4BP2L2, NADK, NIPA2, NKX2-8, NNMT, NPM3, NPTX2, NSL1, NSUN6, NXPE3, OAZ3, OLIG2, OR7E19P, OTUD7B, PACS2, PARG, PARP1, PCBP4, PDIA6, PFKL, PHLPP2, PKLR, PLD1,
PMPCB, POLR3F, POM121L9P, POMT2, PPIA, PPIF, PPM1G, PPP1R13L, PRAF2, PRKD2, PRKY, PSMG1, PTGES2, R3HCC1, RABGGTA, RALBP1, RANBP17, RARA, RBM25, RBM7, RCAN3, RCHY1, RCN2, RCOR1, RDH14,
REST, RHOF, RIOK3, RITA1, RNF126P1, RNF32, RNH1, RPL23A, RPL27A, RPL36A, RPL37, RPL41, RPLP0, RPN1, RPP40, RPS10, RPS18, RPS24, RTCB, RYBP, SCAP, SCN5A, SCNN1G, SDF4, SETD2,
SH2B1, SHMT1, SHPK, SIDT2, SIRT3, SLC22A5, SLC25A15, SLC25A5, SLC35F2, SLC5A6, SLC67A2, SLC9D1, SLCO1B3, SMARCC1, SNAPC4, SND1-IT1, SNU13, SOX30, SPATA31C2, SPON2, SPR, SRSF7, SSR4, STAT2, STK11,
STMN1, SULT1A1, SYCP1, SYMPK, SYNRG, TCF3, TEAD4, TGFBI, TICAM1, TLE3, TMBIM4, TMEM109, TMEM115, TMEM50A, TMEM94, TMEM9B, TPRKB, TRAF4, TRAPPC12, TREX1, TRPV4, TSG101, TSPAN3, TUBA1A, TUBB,
TXLNGY, UBA3, UGT2B28, UIMC1, UNKL, UQCRC1, URB2, URM1, USP14, VPS51, WAPL, WDCP, YES1, YTHDF2, ZCCHC24, ZDHHC24, ZDHHC6, ZFAND6, ZMYND8, ZNF142, ZNF211, ZNF274, ZNF277, ZPBP, ZSCAN12
